# CPC006 HA1E 6H-l-sulforophane-10.0

Organism: Homo sapiens
Source: Enrichr library LINCS L1000 Chem Pert
Set type: genes differentially expressed after treatment with a drug or compound
Resource: https://clue.io/

Up-regulated or higher (52):
TBC1D31, HSP90B1, CEP76, ATG4B, CPS1-IT1, ANKRD12, WASHC3, SASH3, ABCA1, NREP, HSPH1, APOB, ERGIC3, CBX6, LOXL1, DCUN1D4, GBE1, AMZ2, IGHM, ABCA4, DICER1, PTK2B, EP300, SYNGR3, REG1CP,
VWA7, CDHR1, CD81, DTL, CEP97, RETREG2, KIF5C, NKAPD1, POLD4, AKAP8L, OLFML2B, RHOV, DAPK3, ERLIN1, PHGDH, ZNF586, CGGBP1, AASS, BNC2, GAPDH, ALDOB, BSPRY, CASKIN2, TFDP1, CLN3,
SMC1A, MTHFD2

Down-regulated or lower (49):
ABCE1 ACAA1 ADGRE3 ADM AKR1C1 ANAPC5 ANGEL2 ANO10 APMAP APOA1 ARID5B ARL1 ATF4 ATP6V1D BAHCC1 BAIAP3 BORA CCNK CDC14B CDKN2D COPS8 COPZ2 EFCAB14 ENPP1 HLA-DRA
HOMER2 ID4 IDH1 IFT122 IKBKE INPP5B ISL1 KIAA0509 KIAA0513 L1CAM MAPKAPK2 MYO10 MYO1F NAV2 NPHP4 NUS1P3 OTUB1 PRSS23 PSMD9 RECK SKIC2 SYK TGM4 ZNF10
